# Hipscs Unravel Ventricular Non-Compaction GSE63161 3

Organism: Homo sapiens
Source: Enrichr library RNAseq Automatic GEO Signatures Human
Set type: genes differentially expressed between conditions of a GEO RNA-seq study

Up-regulated or higher (250):
PAM, ATG101, THBS1, EVA1B, EIF1B, S100A6, NICOL1, UPP1, F2, SYNPO2L, IL32, NIBAN1, PCDHB5, RP11-1070B7.3, FSTL3, NPPA, CLCF1, C19orf33, HES4, FAM25C, LACC1, WNK4, COL17A1, ARID5A, TRIB3,
ESRRA, GARIN1B, NR4A1, PPFIBP1, TGFB2, ISG20, SLC35G3, PRR13, PHLDA1, ALOX5AP, KRT81, MT1G, MT1F, CCL4L2, BMS1P11, LLPH, ESAM, HBEGF, KRTAP2-3, APOM, HMCES, ANO9, SLC16A12, APOC1, RASL11B,
ATP6V0B, CDC42EP2, PLAU, PMAIP1, RP11-1070B7.2, SNTB1, PKP1, DAPK3, KIFC3, CSRP3, PCDHB18P, A4GALT, HYI, C12orf75, PHETA1, FOSL2, APOE, PCDHGA7, BOK, MT2A, ACHE, RNF41, AMOTL2, ITGA7, VAMP8,
KLHL42, COL8A1, GSTO1, VTN, GAL, CCDC85B, KRT8, ETV5, CASP3, SPX, PCDHB17P, RHOD, SDC1, NIPAL4, HAS2, MGLL, NLRP1, BTG1, GADD45A, RP11-153M3.1, RGPD5, MT1X, B3GNT2, DND1, MTCO2P2,
HLA-DRB5, AC113404.1, SPRR3, RPS29, TIE1, RAB21, GADD45B, SHROOM1, SOX9, PCSK7, PKP3, RPS27A, SHMT2, LIPG, TMEM141, PCK2, VMP1, NDUFS4, NBL1, RPL41, KRT18, CLU, TRHDE, SLC38A2, MAGEB17,
EPHA2, PCDHA7, MTATP8P2, RGS3, EPPK1, CYB5R1, RAMP1, MFGE8, HDAC7, TDG, MAFF, TRIM9, ARL6IP4, EMP1, AJUBA, PUS1, OCIAD2, STRIP2, APOA1, COX7A1, TMA7, LHX5, IER3, PDZK1IP1, CCN1,
KGD4, RRAD, YAF2, MCAM, LIF, FAM25G, DUSP8, KMT2D, KCTD10, CCN2, IER5, JUND, RP11-259G18.2, MMP14, SULT1A4, SPSB2, SQOR, PPP1R15A, KITLG, GPC3, RP11-298I3.5, PAX1, UQCC6, TNFRSF12A, TENT5B,
MYDGF, KISS1, PXDC1, CSRP1, IGFBP6, CALB2, CIDEA, MAFK, TWF1, CXCR5, EFNA1, SYT14, MMP23B, SEMA7A, S100A3, TFF1, ETV4, CLDN4, PTPN11, CYGB, CRYBG2, BMP2, GADD45G, CREB5, CDCP1,
MYL12B, JAG1, CD63, P3H2, SFN, ABRA, LAMB3, ACTN4, HSPB6, FAM3B, ATF3, MTCO3P22, ADA2, FCER1G, NPPB, SLIT2, EMG1, AC110615.1, DIPK2A, OTUD1, AP000769.1, CREB3L1, ZNF676, ANKRD1, CRB3,
DUSP6, DGKI, TMSB4X, LTBR, IGFBP7, RAB4B, SRSF9, SERPINE1, THBS4, GNRHR2P1, SPRY4, RP13-726E6.2, CDC42EP1, PDLIM7, RRP12, ECM1, DDAH2, RNF138, SLC30A1, ANXA1, MELTF, PRSS35, PRSS23, NHLH2, PSAT1

Down-regulated or lower (250):
ECHDC3 AC011043.1 SCUBE1 WDR31 TUBB4A LINGO1 CPNE5 VSTM2L ZFP36L1 GM2A KCNQ1 ADAM23 DPYSL5 CCDC60 LGALS1 PTTG1 EFHC2 RP11-212D19.4 AL135791.1 TUBBP5 DCN TDO2 EGFEM1P ABAT MT-ATP8
NECTIN1 KBTBD11-OT1 PLSCR5 ANK3 AKR1C3 CACNA2D2 PREX2 SDK1 LOC102724560 APOBEC2 COL14A1 RP11-512M8.5 CYB5A SLC35F1 AL049829.1 ETNPPL SMTNL2 LDHD SLC24A5 C1orf105 TMEM100 CNTRL PHACTR3 MCC MPP1
RP11-61N20.3 ROCK1P1 ZDHHC4 FAM124A ALAS2 IFIT1 LRIG1 RNASEH1P1 SPDL1 KLHL3 PRRG3 PRKCB STUM DNAI3 LAMA4 SNCAIP RIMKLA RNF144A AC096949.1 SEPTIN3 UBE2T ADCY1 ZNF248 AC090498.1 SYT7
ASB10 RASSF5 LAMA2 ALDH7A1 SYNE2 PYROXD2 ICAM4 EEF2K THNSL2 DCAF6 GTF2H2C_2 APOBEC3B SEMA4D TPCN2 FNDC5 AC004381.6 MLIP MYH4 MYCN ALOX15 ATP1A3 MB C1orf226 MAN1C1 PLPP3
RBFOX1 PYGM FBP2 RXRG MFNG JAKMIP2 AC007192.4 CAMK2A CTD-2545G14.7 KCNH7 PLCB2 SRP9P1 FER1L4 HTRA3 WNK2 TSHZ2 THY1 PRIMA1 HRH2 MTUS1 CPS1 NOS1AP PTPRN2 NMNAT3 SLC29A1
GOLGA8Q DAB1 FZD4 GSTM2 HSD17B7P2 IGF2 COQ8A SLC16A2 NEFH RP11-124L9.6 FOXRED2 EYA2 TCERG1L RPL23AP87 CHEK2 SOBP NKD1 ZNF436 RASD2 RP11-423H2.1 CDH4 HEY2 SLC38A8 LGALS3BP SRL
SCG2 LDHA TNFRSF13B PRDM16 STX1B CTTNBP2 AC090094.1 DRD1 AC004057.1 FAM13C ATP1B2 CDKN3 KHK BNIP3 GJA5 CYFIP2 HOXB8 TACC2 ODAM RPL3P4 PPP2R2B GOLGA8T IGFBP5 RNF130 SLCO3A1
RP11-474G23.1 MAP2K6 LEFTY2 PPP1R3E CACNA1G PCDHGB6 MTIF3 TTLL1 CA14 REEP6 SORD ADGRL1 MAPDA HHATL TGIF2-RAB5IF RP11-613M10.8 HADH LLNLR-285B5.1 RUMY3 TCEA3 RP11-463D19.2 SFRP1 KIF20A MLLT3 MYZAP
UCP2 LRRC37A4P TAB2 GPSM2 KDM1A TMEM143 RP11-566K11.2 CDCA7L EIF3CL SNX32 ARHGEF3 ADAMTSL1 KLHL14 MTUS2 RP11-291L22.9 DOCK2 DYNC2I1 FXYD6 GRK5 PLEKHG1 EIF4EP2 FGF11 CABLES2 AC093642.5 PEG10
TMEM72 CYP4F30P LPCAT4 SLC7A8 APOBEC3C HSD17B4 RP11-466H18.1 TTC3P1 ADD2 SMCO1 MAST1 UNC5C SERPINB1 SERTM2 MIMS2 SPCS2P4 ADAMTS19 H3C10 KCNQ2 SEMA6D KLHL41 GS1-114I9.3 CMAHP RNF20 COL22A1

Study: GSE63161
